Organism: Homo sapiens
Source: Enrichr library RNAseq Automatic GEO Signatures Human
Set type: genes differentially expressed between conditions of a GEO RNA-seq study

Up-regulated or higher (250):
AAK1, ACAA2, ACADM, ACSL3, ADAM10, ADAMTS12, AHCYL1, AHR, AK4, AP2M1, AR, ARHGAP28, ARHGAP35, ARHGAP42, ARL5B, ATP11C, ATP2B1, ATP6V1B2, ATXN1, B3GALT5, BIN1, BMF, BOLA3, BTAF1, C1QTNF6,
C2orf69, CABLES1, CALB2, CASP7, CCDC18, CDC42EP3, CDK1, CEP85, CERS2, CGB8, CH17-264B6.4, CH17-64J14.4, CHKA, CNKSR3, CNN2, COL16A1, COL18A1, COL1A1, COL4A1, CREB3L1, CRY2, CSF1, CSPG4, CSPP1, CUL3,
CUL4B, CYBRD1, CYP1B1, DAB2, DACT1, DCAF13, DDX47, DENND2B, DENND5B, DGKD, DLX2, DNMT3B, DUSP10, DVL3, E2F5, ELOVL5, ELOVL6, ENAH, ERRFI1, ETFA, EXOC6B, FAM222B, FDFT1, FHIP2A, FHL3,
FLNB, FOSL2, GALNT2, GDPD5, GLRX3, GNG5, GOLGA4, GOT1, GPRC5A, GPRC5C, GTF3C2, GXYLT2, HABP4, HEATR3, HECW2, HMGCS1, HOXA1, HOXA3, HS2ST1, HSP90B1, IDI1, IER3, IER5L, IGF1R, IL13RA1,
IL6R, IL7R, INSIG1, ITSN1, JAK1, JMY, KCTD20, KDM5B, KIAA1217, KLF5, KRT8, KSR1, KTN1, LAMA5, LAMC1, LAPTM4B, LIMA1, LIN28B, LMO7, LRPPRC, LYN, LZTS1, MADD, MAFB, MAGT1,
MAP3K1, MAP3K9, MAP4K3, ME2, METTL8, MIDN, MKNK2, MMP2, MSMO1, MTMR2, MTX2, MYL9, MYO1B, MYOF, MYPN, NACC1, NECTIN2, NHSL2, NPC2, NR6A1, NRBP1, NT5C3A, NXN, OLFML2A, OPN3,
OSBPL9, P4HA1, PABPC1, PACSIN2, PADI1, PALM2AKAP2, PAPPA, PAPSS2, PDE8A, PDGFRA, PDIA4, PDLIM1, PEDS1-UBE2V1, PHTF2, PLAC8, PLPP4, PMEPA1, PPP2R1B, PPP3R1, PPT2-EGFL8, PRCP, PRKAB2, PTPN22, PTPRR, PTPRS,
RAB30, RAB31, RCN1, RDH10, RERE, RGL1, RGPD6, RHOC, RLF, RNF145, ROBO1, RP11-383G6.4, RP11-507K12.1, RPIA, RPN2, RPS3AP6, RPS6KA3, RTKN2, S100A4, SALL1, SCD, SDC3, SELENOM, SEMA6B, SERPINE2,
SHROOM3, SIKE1, SIPA1L1, SLC17A9, SLC25A13, SLC26A6, SLC2A3, SLC44A1, SLC7A7, SMAD6, SMOX, SNAI1, SNCG, SOCS6, SOX4, SPARC, SQLE, SSH1, STAC, TANC1, TBX15, TEF, TET3, TFPI, TIAM1,
TIMP3, TM4SF19, TMEM154, TPCN1, TRAM2, TUBB2A, TUBB2B, TXNIP, UAP1L1, UBE2G1, VEGFC, VSIR, WASL, WDR75, XPR1, YOD1, YWHAZ, ZCCHC24, ZCCHC3, ZFYVE9, ZMYND8, ZNF488, ZNF625-ZNF20, ZNF704, ZSCAN31

Down-regulated or lower (250):
ABHD14B, ACD, ACY1, ADAMTS1, ADAMTS6, ADCK2, ADRB2, AFAP1, AFAP1L1, AFF3, AHNAK2, AMPH, ANAPC1, ANKRD13A, ANTXR2, APLN, ARAP2, ARHGAP22, ARHGAP24, ARHGAP31, ARHGEF1, ARL6, ARNT2, ARSJ, ASB1,
ASTN1, ATXN7L3B, BCL2A1, BIRC3, CAMK2N1, CAMK4, CAV1, CCDC9B, CCND1, CCND3, CD151, CD274, CD34, CD68, CDKN1A, CELF2, CEP131, CEP170B, CNTNAP2, COL17A1, CORO1C, CPED1, CRABP2, CSF3, CSNK1A1,
CSRP1, CYB5R2, CYP27B1, DBNDD2, DDAH1, DDI2, DEPDC1B, DHFR, DIAPH1, DOCK4, DUSP1, DUSP5, DYNC2I2, EID1, ELOVL7, EML1, EMP2, ENPP1, ENPP4, EPB41L3, ETV5, EXOSC6, FABP4, FABP5, FAM111A,
FAM111B, FAM167A, FAM217B, FAR1, FBXL17, FEZ1, FGF12, FGF5, FIBP, FILIP1L, FLT4, FMN2, FOXP1, FOXQ1, FST, GALNT6, GAS6, GIPC1, GLB1L3, GPR176, GPRIN1, H1-1, H1-3, H2AC25, H3C10,
H3C12, H3C3, H3C7, H3C8, HCFC1R1, HHEX, HHIP, HLA-E, HOPX, IGFBP1, IGFBP3, IL13RA2, INSYN2B, IRX4, ITGB3, JPH1, JPH2, JUN, KCNH3, KCNJ5-AS1, KCNS3, KIRREL3, KLF2, KLF7, KRAS,
KRTAP2-3, LAMB3, LAYN, LPL, LRP10, LRRC58, LYRM7, MAST4, MAT1A, MBNL1, MCM5, MCM6, MEF2C, MFSD6, MIF4GD, MLLT6, MMP1, MMS22L, MN1, MRPS23, MSN, MYB, NAP1L5, NCAPG, NEK7,
NPAS2, NR2F2, NRGN, NRXN2, NTNG1, NXPH4, ODAD2, PAQR4, PCNA, PCSK5, PHACTR2, PIGQ, PIK3CG, PKIA, PKMYT1, PLAU, PLCL2, PLCXD2, PLEKHG1, PLS3, PPP2R2C, PRDM8, PRKG1, PRR14, PRRX1,
PTER, PTPN14, PYROXD1, RAB22A, RAB39B, RALY, REEP2, RFWD3, RGMB, RGPD5, RGS19, RMND5B, RNF144B, ROBO4, S1PR1, SACK1B, SAPCD2, SASH1, SCN8A, SCUBE3, SDC1, SEPTIN3, SERPIND1, SERPINE1, SHANK1,
SIGMAR1, SIRPA, SLC16A2, SLC41A1, SLC7A5P2, SLFN13, SMARCA2, SMTN, SMURF2, SNAPC1, SPIN4, SPSB1, SPX, SSR3, STMN1, SVEP1, SVIP, SYT9, TBC1D2, TCF19, TCF4, TENM2, TFDP1, TFPI2, THBD,
TJP2, TK1, TLE1, TLE2, TLE5, TMCC3, TMEM106C, TMEM237, TMEM33, TMEM9B, TNC, TP53INP2, TP73, TPM1, TPM4, VCAN, VEPH1, VIM, WDFY1, WDR76, WWC1, XDH, XYLT1, ZFPM2, ZNF799

Gene set: Prrx1 Malignant Properties Osteosarcoma GSE160296 1
Study: GSE160296
